# CRCGN012_HEPG2_24H:P21

Organism: Homo sapiens
Source: Harmonizome dataset Carcinogenome Chemical Perturbation Carcinogenicity Signatures
Set type: small molecule perturbation
Association: gene-small molecule perturbation associations by differential expression of gene following small molecule perturbation
Measurement: gene expression by L1000 assay

diallyl phthalate 9.85 um perturbation at 24 h in HEPG2 (Carcinogenome)

Increased expression (21):
CSK, STK10, RRS1, STIMATE, ZBTB35, BACE2, INPP4B, MAPKAPK5, C2CD2, BZW2, CCNH, CCL2, KLHL9, MAP7, WDTC1, ABHD4, SPG11, PUM3, GATA3, P4HTM, ELAC2

Decreased expression (35):
IARS2, HSD17B11, PLK1, MRPS16, FAIM, DNM1L, NT5DC2, KDM3A, LDHD, EGF, ITFG1, CNDP2, ZNF586, SNX11, TOMM34, PEG10, MAPK13, RNF167, FBXL12, GNA11, SLC25A13, S100A3, PKIG, CCNB2, EIF5,
HNMT, PDIA5, CDCA3, ZNF646, CYREN, PCDHGA3, VAMP8, PCDHGA1, TFPI, TRPC4AP
